Gene list: 2,3-dimethoxy-1,4-naphtoquinone (DMNQ) 3136 human GSE39843 sample 3682
Species: Homo sapiens
Database: Enrichr library Drug Perturbations from GEO
Study: GSE39843
Set type: genes differentially expressed after treatment with a drug or compound
Resource: http://www.ncbi.nlm.nih.gov/geo/

Up-regulated or higher (346):
ABCA12, ABCA17P, ABCB6, ABCC1, ABCC5, ABHD3, ABHD4, ADAMTS1, ADGRF4, AGO2, AGO3, AHSA1, AIFM2, AKAP12, AKR1B10, AKR1C1, AKR1C3, AKR1C4, ALAS1, ALDH1A3, ALDH3A1, AMIGO2, ANGPTL4, ANKEF1, ANKRD22,
ANKRD37, ANXA10, APOBEC3A, ARL9, ARSI, ARTN, ASF1A, ASNS, ASPHD2, B3GNT5, BAG2, BCAT1, BCL2A1, BYSL, C11orf24, C17orf58, C1orf122, C1orf216, CA2, CABYR, CBR1, CBR3, CCDC86, CCND1, CCND2,
CCNYL1, CD274, CEACAM1, CEACAM5, CEMIP2, CEP83, CES1, CH25H, CHAC1, CHAC2, CLCA4, CLIC2, CLMP, CLN8, COA6, COTL1, CPA4, CRCT1, CTPS1, CUTC, CXCL8, CYB5R4, CYP1B1, CYP24A1, CYP4F11,
CYP4F2, CYP4F3, CYSTM1, DDIT4L, DENND11, DEPDC7, DESI1, DHRS9, DKC1, DNAJB11, DNAJB4, DNAJB6, DNAJC25, DNLZ, DUSP5, EAF1, EDN2, EDNRA, EGLN3, EIF3J, EIF5A2, EMP1, ERVMER34-1, FA2H, FADS1,
FAM107B, FAM169A, FAM219A, FAM241B, FBXO30, FECH, FGFBP1, FKRP, FKTN, FLJ13744, FLVCR1, FOSL1, FSCN1, FTH1, FTL, FUT3, FXN, FZD7, G6PD, GABARAPL1, GABPB1, GARS1, GBP6, GCK, GCLC,
GCLM, GCNT2, GEMIN5, GJB2, GJB6, GLA, GNPDA1, GPAT3, GPR27, GPX2, GPX3, GSAP, GSR, GULP1, HAS3, HHEX, HIVEP1, HKDC1, HMGCS1, HMOX1, HOXA1, HPCAL1, HSPA5, HSPH1, IGFBP3,
IL15, IL1RN, IL36G, INSIG1, ISG20, KBTBD11, KBTBD8, KCTD11, KHDRBS3, KITLG, KLF4, KLHL21, KRT14, KRT16, KRT17, KRT6B, KYNU, L3HYPDH, LBR, LINC00520, LINC00958, LIPG, LOC100288985, LOC100506847, LOC100506935,
LOC729680, LPAR3, LRP8, LRRC4, LRRC8E, LYAR, LYN, LYPD3, MAFG, MANF, MAP4K4, ME1, MIR22HG, MLKL, MMP10, MOB3C, MREG, MSMO1, MTHFD2, MXD1, MYBBP1A, NAA20, NABP1, NAMPT, NAP1L5,
NCBP2, NCF2, NCR3LG1, NDRG1, NEFH, NMRAL2P, NOC3L, NOLC1, NPR3, NQO1, NQO2, NRCAM, NRIP3, NUDT11, ODC1, OSGIN1, OSTM1, OTUD6B, OXSR1, PALM2AKAP2, PALS2, PANX1, PCYT1A, PDCD2L, PIR,
PLAU, PLAUR, PNP, POFUT4, POPDC3, PPARG, PPCDC, PPIF, PRDM1, PRKX, PRRT3, PSAT1, PTGR1, PTRH2, PTS, PUS1, PUS7, PUS7L, RAB10, RAD51L3-RFFL, RAP2B, RDH10, RELB, RGS20, RHOBTB1,
RIT1, RNF24, RPP40, RSAD2, S100A12, S1PR3, SACS, SCD, SDCBP2, SDF2L1, SERPINE1, SFN, SH3BP5, SH3TC1, SKA1, SLC12A8, SLC16A1, SLC1A5, SLC25A15, SLC25A33, SLC35B4, SLC35F2, SLC35G1, SLC35G2, SLC38A6,
SLC39A14, SLC3A2, SLC40A1, SLC48A1, SLC5A6, SLC67A2, SLC6A15, SLC7A11, SLC7A5, SMIM43, SNHG15, SNHG20, SOX9, SPHK1, SPRED1, SPRR2B, SPRR3, SQSTM1, SRM, SRXN1, STBD1, STC2, SYNGR3, TCN1, TFRC,
THBD, THBS1, THEM4, THEMIS2, TKT, TM2D2, TMCC3, TMEM158, TMEM45B, TNFRSF10A, TNFSF9, TPRXL, TRIB3, TRIM16, TSPAN7, TTC22, TTC4, TTC9, TTPAL, TUBB2A, TWNK, TXN, TXNRD1, UGDH, UGT1A10,
UGT1A4, UNKL, UPP1, VCP, VLDLR, VSIG10L, WDR3, XPOT, YWHAG, ZBED2, ZDHHC9, ZFP69B, ZNF165, ZNF286B, ZNF329, ZNF35, ZNF468, ZNF469, ZNF593, ZPR1, ZSCAN31

Down-regulated or lower (253):
GRAMD2A, UTRN, H2AC6, TMT1A, CHP2, CLDN1, NEURL3, SEMA5A, LY6D, TGFB2, LOC100507239, KL, PRKAR2B, UCA1, PSRC1, SNCAIP, VAV3, FANCG, ID3, ST6GAL1, GPD1L, IVNS1ABP, LOC284837, UBD, BEST2,
ASAP3, GLUL, CRYAB, PLSCR4, AS3MT, PLPP1, IRF2BPL, NOA1, ANKMY2, TOP2A, TXNIP, TLR5, H1-3, CCDC80, VTCN1, SELENOP, ISL1, LOC730101, LOC100508342, LNX1, CREB3L4, OXA1L, PON3, SYTL5, RERG,
GLRB, PPP1R16B, SLCO2A1, TGFBR3, TMEM187, CCN1, FBXL5, H2AC11, PIK3C2B, SLCO4C1, CMAHP, LOC100509683, IP6K3, GAS1, PRKCD, ATP6V0A4, GHR, ILDR1, CGN, ARRDC2, ATP7B, EFHD1, NUSAP1, ANGPT1, PSCA,
RIPOR2, PRICKLE1, PAPSS1, E2F8, KNTC1, FGFR3, PIK3R3, RGL1, VSNL1, HSD11B2, DEPTOR, CXCL1, HCAR3, DHRS13, EEIG2, ATP12A, NFIA, DLGAP5, GUCY1B1, GNAI1, EDAR, LOC101927204, TESK2, ZBTB16, KLRC3,
KIF20A, LZTS3, KCNJ15, JAG2, CTHRC1, WBP1L, SMAP2, FMO2, ANOS1, SLC34A2, FZD2, LOC100510086, SHROOM3, SULT1E1, GABRP, DAPL1, VSTM2L, SLITRK6, RBL2, PDCD4, CXXC5, RHOU, ARID4A, CYB561A3, SRGAP2C,
LOC100506834, TNFSF10, ZNF488, FRAT1, RASSF9, FIBIN, TMC5, PPM1L, ALDH2, DAPK1, PLCXD3, PLAC8, CAMK1D, STK39, MAN1C1, LOC100506966, FMO3, ANKRD35, TFCP2L1, NBEA, OLFM4, CCDC146, BPIFA1, CASTOR1, CXADR,
RARRES1, IKZF2, CDC20, C1orf210, CAVIN2, ZG16B, NUAK1, SSBP2, BBOX1, KLRC1, PDZK1IP1, CDC42EP3, HMMR, LXN, NEURL1B, CLEC2B, MXRA5, CREBRF, PDGFC, PRIMPOL, MCCC1, ANKH, DCLK1, DMXL1, KCNK5,
KDR, SYTL2, PXMP4, H2BC4, LRRCC1, SLC19A2, TSPAN12, FBXO32, MTUS2, OSR2, TMSB15A, SLC7A7, CCN2, HAMP, EPSTI1, PLLP, LOC100509635, IRX3, SHROOM2, BAALC, IDO1, PAN2, SGK1, LAMB1, CLDN8,
SLC16A14, OLFML2A, MOB3B, ADD3, KLHL24, EHF, KRT10, PPARGC1A, IL20RB, ASPM, HPGD, SCHIP1, BMF, KLHDC2, LRBA, CD14, IGBP1, PBX1, LOC100506979, ARFGAP3, KCNB1, TNS1, LRIG3, H3C10, BPIFB1,
OGFRL1, NYNRIN, CDON, IQGAP2, LAMA5, ST3GAL5, SOWAHA, RPS6KA5, MAP3K5, AMPH, MCC, H2BC8, GMNN, SYBU, ENC1, EYA1, LETMD1, BRIP1, TRAM2-AS1, C9orf152, HP1BP3, CYP4B1, CUX2, KCNS3, ATOH8,
BLNK, LINC00525, SACK1D
